BRD-K05804044_AZ-628_HA1E_24_h_1.11_um
Homo sapiens, Harmonizome dataset LINCS L1000 CMAP Signatures of Differentially Expressed Genes for Small Molecules

Set type: small molecule perturbation
Association: gene-small molecule associations by differential expression of gene following small molecule perturbation
Measurement: gene expression by L1000 assay

Increased expression (55):
1060P11.3 ADH1B AKR1C1 AOC3 ASNS ASS1 ATF3 BMP4 C7 CD24 CDC42 CEACAM6 CFLAR CHRDL1 CLU CNN1 CSTA CXCL12 CXCL13 DLK1 DUSP1 EDN1 EFS EGF EIF5A
FILIP1L FMO2 GADD45B HLA-DQA1 HOPX ICAM1 IFI27 ILK KRT15 KRT19 KRT8 L1CAM LMOD1 ME1 MFAP5 NCAM1 NTS PERP PLAGL1 PROM1 PTPRN2 RARRES2 REEP1 S100P TBL1X
TM4SF1 TNFAIP8 TOX3 TPD52L1 YWHAE

Decreased expression (22):
MMP14 UTP14A NRP1 OLFML2B COL6A2 CCL18 SLC39A6 HMOX1 SLC27A3 CHI3L1 SOX9 MOK EIF4G1 F13A1 R3HDM4 SLC20A1 FOSL1 HSPD1 HSPH1 PLEC HMGA2 COL6A1
